# AGK-2

Organism: Homo sapiens
Source: Enrichr library LINCS L1000 Chem Pert Consensus Sigs
Set type: genes differentially expressed after treatment with a drug or compound
Resource: https://maayanlab.cloud/sigcom-lincs/#/Download

Up-regulated or higher (248):
CDC42EP4, PLK1, GIMAP4, KCTD12, NUDT15, CCT5, CASD1, GRB7, HOXB6, JUN, SERPINF1, ID1, KIF20A, CXCL13, RGS2, FEN1, TIMELESS, DDX39A, MFHAS1, FGL2, SNX7, MICAL2, CCR2, NAA15, SLC26A3,
HSPH1, KHDRBS3, TEX2, CD200, LIF, NLRP2, EFNA1, EDNRA, CDC25A, RUFY3, CALR, DHRS11, AMIGO2, CEACAM1, TUBGCP3, DSCC1, CREB3L2, LUM, NAB1, SERPING1, HSP90AA1, CKB, CXCL9, GATA2, CD14,
RAD51AP1, GNA11, ANKRD10, RRM2, DNAJC9, ATAD2, HOXB2, PCSK1, PUF60, CCN2, AKAP1, DNAJA3, TMPO, MUC16, KIF15, MCM10, FOS, EMILIN1, MAN2A1, CHEK1, POSTN, TCIM, NCAPH, SPARCL1, HSPE1,
NAA16, TFAP2C, ST6GAL1, JUNB, MCM6, TNFSF10, PMAIP1, FOSB, PRIM1, C1S, C1QA, PPRC1, JCHAIN, C3, HSPA8, SCGB1D2, LIG1, NR4A2, RRS1, MACF1, MCM5, MCM3, COPS7A, CCNE2, ODC1,
STIP1, CA2, PON3, KLF6, PTH2R, LAPTM4B, TNC, ASPM, TFRC, EPHX2, ZDHHC6, ZWINT, NCAPG2, PRKDC, KIF18B, CFH, ADGRA3, DNMT1, LAP3, RBPMS, CXCL11, MMP10, ADAMDEC1, IER2, HNRNPM,
NFKBIA, MCL1, C1R, CDC6, TRIM14, BCHE, CXCL14, SOWAHC, TFPI2, CP, SPON1, RAB20, ELP1, FXYD6, CASP10, COL4A6, IRF8, ARHGDIB, EZH2, DLGAP5, CCND1, CPE, SRSF1, HSPA6, ACTG2,
IL6R, KIF23, FILIP1L, HPGD, GBP1, RHOBTB3, GINS1, C1QB, FRZB, PACSIN2, LIMCH1, ZNF512B, FARSA, PNP, FOXM1, EPYC, KIF11, HERPUD1, SCRG1, SPHK1, SLC20A1, EGR1, BTBD3, DUSP2, DNAJB1,
NFATC3, SLC39A14, COL3A1, DUSP5, CCL8, ZWILCH, HSPD1, TFEC, NEDD9, GUCY1A1, OSBPL10, BUB1, LMNB1, NOL11, ST6GALNAC5, CCNA2, PDGFC, HSP90AB1, CCNB2, EXT1, PLAU, FYB1, DNAJA1, GLS, CCL2,
MCM4, NET1, AQP1, PBK, TRIB1, CHN1, NUP85, TLE4, JMJD6, PRPSAP1, AQP3, HELLS, BAZ1A, SORL1, CXCL10, KLHL21, BHLHE41, DDX21, SMAD1, POLE2, OTULINL, OIP5, MTUS1, VCAM1, FUS,
A2M, TOX, SMC2, PRPF19, SLIT2, MSX1, DTL, TSPAN13, SOX9, RPL10, MCM2, TNS3, CENPU, UBE2C, MYLK, FANCI, CXCL2, SFPQ, NASP, HSPA1A, HYOU1, TENT4A, PTGS2

Down-regulated or lower (243):
HTATIP2, TRIOBP, CHMP4A, MYL12A, CRNN, CD52, GOLT1B, CDKN1A, ATP6V1F, RNF141, IFT25, CTSL, TUBB2B, NQO2, ADM, CSTA, LY86, RRAGD, HMOX1, ABHD4, OLA1, ATOX1, MYL5, ANXA1, TM7SF2,
CYP51A1, DHRS7, GABARAPL1, DEFB4A, ALDH3A1, UBE2L6, PFKM, BEX1, SERPINB1, ZMAT3, SLC67A1, GSTP1, OPHN1, IFI30, AKR1C3, KYAT3, ELOB, GNG11, TSC22D3, LHPP, CCNG1, SLC39A8, UCP2, S100A7, HTRA1,
AP1S2, CA12, CTSE, VPREB3, DPEP1, ACOT13, COX7A2, TNNT1, YPEL5, ADIRF, SMAD3, S100A11, NFU1, TXNIP, NPEPL1, LGALS3, RPL36, NMRK1, SLC1A1, FTH1, ARMCX1, PIK3IP1, HMGCS1, S100A12, CYB5A,
PDK4, APRT, AKR1B1, SALL1, RDH11, BLVRB, SESN1, NPC2, AGTPBP1, COPS8, IGFBP2, CFD, KCNQ1, HCFC1R1, SPRR1A, COX7A1, RWDD2B, CYB5R1, PSMB8, TGFA, ANPEP, WDTC1, MME, CST1, IL1RN,
KCNK12, MRPL40, KLHL24, VAT1, TRAPPC2L, PLIN2, ZNF226, APOLD1, AOC1, SQOR, ZNF451, CYP1B1, REG1A, CLEC3B, CSNK2B, PGLS, TNIP1, IGBP1, NQO1, TXN, SLC7A11, GPX2, CDKN1B, NDUFB1, TCL1A,
MAL, RAB9A, TAF10, GDF15, AQP9, SCD, LY96, ADH1B, ORAI3, CES1, ADH5, GTF2H5, PSMB3, CD36, HBB, AFTPH, ASMTL, TCN1, FHL1, PHLDA1, MUC5AC, ECM1, FABP4, CLIC3, PYCARD,
R3HDM4, G6PD, GSTM3, TPD52L1, ADD3, ALDH3A2, PF4, PIR, AREG, F3, MAP1LC3B, HPX, CYBA, WASHC3, IFI6, BIN1, TFF1, KRT13, RPS27L, TUBB6, COTL1, LGALS1, CST4, UQCR11, TGIF1,
BASP1, PHYH, NSDHL, ACSL1, MSMO1, PRKAR2B, TSNAX, SLC1A4, PAX5, SH3GLB1, DYNLT3, ACTN2, GPR137B, GRN, SURF1, SWAP70, ADAP1, CTSD, GCLM, AKR1C1, SPRR3, GPX4, CDC25B, GSTA4, TPPP3,
ITGB7, TST, KYNU, LCN2, RASGRP1, TIMM9, ANXA4, S100A8, TP53I3, CEMIP, PPCS, AKR1B10, AKR1C2, TRAPPC6A, STEAP1, SPRR2B, OGFRL1, RBP1, FADS1, S100A9, TIPARP, INSIG1, CHP1, DHRS2, ZDHHC11,
CSTB, BNIP3L, PERP, DMBT1, SYT1, UCHL1, HDDC2, HSBP1, PNMA2, MMD, PPP3CA, ATP6V0E1, MDM2, CYP1A1, ME1, SERPINB2, MAOA, SLC16A6
